# CRCGN015_HEPG2_48H:F20

Organism: Homo sapiens
Source: Harmonizome dataset Carcinogenome Chemical Perturbation Carcinogenicity Signatures
Set type: small molecule perturbation
Association: gene-small molecule perturbation associations by differential expression of gene following small molecule perturbation
Measurement: gene expression by L1000 assay

caffeic-acid 32.81 um perturbation at 48 h in HEPG2 (Carcinogenome)

Increased expression (8):
PLEKHJ1 COPS7A GTPBP8 NOSIP LGMN PRR7 FHIT SYK

Decreased expression (12):
S100P AKR7A2 NCK1 RPS4Y1 RHOB AKR7A3 TEX10 TSPAN4 MCM3 LINC02762 VPS28 TACC2
